Organism: Homo sapiens
Source: Harmonizome dataset LINCS L1000 CMAP Signatures of Differentially Expressed Genes for Small Molecules
Set type: small molecule perturbation
Association: gene-small molecule associations by differential expression of gene following small molecule perturbation
Measurement: gene expression by L1000 assay

Increased expression (18):
- LDLR (low density lipoprotein receptor)
- IDI1 (isopentenyl-diphosphate delta isomerase 1)
- NR2F2 (nuclear receptor subfamily 2 group F member 2)
- CCL19 (C-C motif chemokine ligand 19)
- SQLE (squalene epoxidase)
- MYB (MYB proto-oncogene, transcription factor)
- MSMO1 (methylsterol monooxygenase 1)
- DDIT4 (DNA damage inducible transcript 4)
- INSIG1 (insulin induced gene 1)
- TGFBR2 (transforming growth factor beta receptor 2)
- IRS2 (insulin receptor substrate 2)
- NUPR1 (nuclear protein 1, transcriptional regulator)
- HMGCS1 (3-hydroxy-3-methylglutaryl-CoA synthase 1)
- 1060P11.3
- FADS1 (fatty acid desaturase 1)
- RARRES1 (retinoic acid receptor responder 1)
- TLE1 (TLE family member 1, transcriptional corepressor)
- PTGDS (prostaglandin D2 synthase)

Decreased expression (8):
- BTG3 (BTG anti-proliferation factor 3)
- DKK3 (dickkopf Wnt signaling pathway inhibitor 3)
- EDNRA (endothelin receptor type A)
- HBB (hemoglobin subunit beta)
- IFI44 (interferon induced protein 44)
- ISG15 (ISG15 ubiquitin like modifier)
- TIPARP (TCDD inducible poly(ADP-ribose) polymerase)
- ZNF586 (zinc finger protein 586)

Set: BRD-K01868942_3-(piperidin-1-yl)propyl-4-amino-5-chloro-2methoxybenzoate . Hydrochloride_HT29_6.0_h_160.0_um
